Set: CPC001 VCAP 6H-sch 39166 hydrobromide-10.0
Species: Homo sapiens
Database: Enrichr library LINCS L1000 Chem Pert
Set type: genes differentially expressed after treatment with a drug or compound
Resource: https://clue.io/

Up-regulated or higher (8):
- H2BC8 (H2B clustered histone 8)
- ABR (ABR activator of RhoGEF and GTPase)
- CTBP2 (C-terminal binding protein 2)
- FAM234B (family with sequence similarity 234 member B)
- NOTCH1 (notch receptor 1)
- NAXD (NAD(P)HX dehydratase)
- C6orf62 (chromosome 6 open reading frame 62)
- DLEC1 (DLEC1 cilia and flagella associated protein)

Down-regulated or lower (9):
PRKACA, ADD3, ATP6V0C, ASPH, GDPD5, TIMM9, KLK8, NOP14-AS1, SLC35F2
